ULK1 KNOCKOUT MOUSE GSE60778 SAMPLE 1966
Mus musculus, KEA3, kinase perturbations GEO library

Content: genes that change after a single kinase is perturbed (GEO study)

Genes (275):
Cd59a, Hoxa7, Sox9, Aqp5, Slco2a1, Csrp2, Phf11d, Il13ra1, Emilin1, Plpp3, Mmp23, Eno1, Dtnbp1, Il1rl1, Thbd, Gjb3, Picalm, Sox2, Stx11, Wnt10a, 1810009N02Rik, Fbxw17, Uchl1, Cavin4, H2-T23,
Colgalt1, Gltp, Col6a2, Mns1, Emp3, Slc75a1, Alkbh7, Xtbd1, Zc2hc1a, Haus1, Htra1, Clip4, Noazfp, Ufsp2, Fgf7, Arsj, Ccdc80, Cptp, Uqcrc1, Stard5, Dap, Rgcc, Vasn, Lgals3, Dlx1,
Twist1, Vps35, Igfbp3, Adamts2, Bcl6, Thbs2, Acadm, Coa3, Tubb2b, Lck, Coxfa4l3, Dhx58, Plau, Zng1, H2-Q6, Cops4, Rpl39l, Pros1, Enoph1, Hey1, Gjb2, Pds5b, Erdr1x, Septin9, Eif2b1,
Slc25a28, Tubb2a, Foxd1, Ctsc, Sec11c, Gm12250, Cd34, Clec2d, Olfml3, Psmc5, Bscl2, Pbk, Tle5, Emb, Nfatc4, Gas7, Abhd16a, FUT10, Arhgef3, Tbc1d7, H2-Q8, Crlf1, Capn6, Ly96, Sgcb,
Guca1a, Phactr4, Mmp2, Trafd1, Wdr83os, Emilin2, Efemp2, Rbp1, Pebp1, Enpp1, Grem1, 4930524J08Rik, Mt1, Sparc, Gsc, Atp5mc2, Adi1, Ctnnbip1, Pitx1, Zfp213, Arel1, Slc48a1, Aebp1, Lhfpl2, Dtwd1,
Lrrc15, Prdx2, Fcgrt, Scoc, Dpagt1, St3gal5, Dram1, Mrgprf, Raet1b, Zfp36l1, 2700049A03Rik, Sim2, Hoxb7, Setd6, Ckb, Gch1, Ttc27, Wasf1, Sgpp1, Adh7, Tmem223, Cd82, Hoxc10, Camk2n2, Prl2c2,
Ogfr, Cxcl9, Shox2, Hoxc6, Cd47, Hoxa5, Igtp, Ccn5, Wdr46, Adora2b, Psmb9, Tnfaip2, Mak16, Klhdc4, Ccl7, Eif2s3y, Arl6ip5, Stmn2, Man2b1, Cyp1b1, Eif4e3, Wnt5a, Pik3r3, Ifi47, Rfc2,
Nt5e, Meis2, Tnfrsf11b, Ccz1, Kctd15, Ccdc124, Tlr2, Pclaf, Ddx3y, Il1rn, Esm1, Psmd8, Ctsh, Atp6v1d, Nfkbia, Rab32, Naa25, Rmdn3, Pkd2, Ccl2, Rgs10, Pdlim4, Ulk1, Pdf, Mt2,
Ptx3, Pgs1, Sav1, Fam110c, Fam20a, C1qtnf12, Lrba, Manbal, Lipa, Fis1, Nt5c3, Cutc, Snhg18, Snx6, Rnf135, Cops6, Igfbp5, Klra4, Vps18, Klra20, Foxq1, Rnaset2b, Fkbp11, Sox21, Tbx4,
Crabp1, Dapk2, Fndc10, Gdnf, Gpx7, Fignl1, Csad, Srpra, Mab21l2, Spink2, Shroom1, Sdk1, Igf2, AIM1, Galnt10, Unc93b1, Nudt9, Tfap2a, Abcb1b, Gpr176, Nod1, Ahcy, Medag, Pdgfra, Cdc42ep2,
Ca12, Snca, Chic2, Dlk1, Ca13, Me1, Cxcl1, Cercam, Lrrc17, Rhou, Rbbp9, Prl2c3, Pop5, Pcolce, Plin2, Timp1, Tmem128, Hoxc9, Mrps17, Tmem98, Abhd1, Ch25h, Castor1, Lrrc8d, Cthrc1
